Organism: Homo sapiens
Source: Enrichr library LINCS L1000 Chem Pert
Set type: genes differentially expressed after treatment with a drug or compound
Resource: https://clue.io/

Up-regulated or higher (116):
AAMDC, ABCA7, ADD3, ADH1B, ALDH1A3, ALDH5A1, ALDOA, AXL, BAG1, CALCRL, CCN1, CCN2, CDH6, CERS6, CFD, CFI, CHRDL1, CILP, CKB, CLGN, COL5A2, COTL1, CPM, CXADR, CXCL8,
CXCL9, CYBRD1, DBN1, DDAH1, DEGS1, DNPH1, DUSP1, EGR1, EIF5A, EPCAM, EPHX1, EREG, FAM149A, FOLR1, FOSB, G0S2, GALNT12, GBP1, GDE1, GFUS, GPM6A, GPX1, GPX3, HCAR3, HLA-DQA1,
IDO1, IFITM1, IFITM2, IFITM3, IGFBP7, ISG15, ITGB5, ITPRID2, LAMP3, LRBA, LYN, MEIS2, MET, METRN, MSX1, MT1E, MT1F, MT1H, MT1M, MT1X, NRGN, NTS, P4HTM, PAK1, PFKM,
PLEKHB1, PLS3, POLR2E, POLR2L, PON2, PRKACB, PRKAR2B, PSPH, PTGS1, QDPR, RBP1, RGS4, RSAD2, RUBCNL, SCARB1, SEL1L3, SEMA3A, SERPING1, SLC34A2, SORD, SPINT2, SPON1, STAT1, STC1, TCF4,
TFPI2, TGFA, THY1, TKTL1, TM7SF2, TNIK, TSPAN4, TTC3, UCHL1, UQCR11, VAMP7, VTCN1, WNT5A, WSB1, XPNPEP1, ZMYM2

Down-regulated or lower (120):
ADNP AKR1B10 AKR1C3 ATMIN ATP1B1 AURKA BAG3 BAMBI C2CD5 CALML3 CANT1 CCNA2 CCNF CDC20 CDC42EP4 CDCA4 CDK7 CDKN1B CEACAM5 CEBPB CENPA CGRRF1 CHERP CREBBP CSNK1D
DAAM1 DBF4 DDX39A DICER1 DLK1 DNAJB1 FCGBP FOXJ3 GATA3 GCH1 GLOD4 GLUL GPSM2 GPX2 HLA-DPA1 HNRNPA1 HSPA1A HSPA8 IER5 IGFBP4 IGFBP5 IMP3 IVNS1ABP JMJD6 KLK6
KPNA2 KRT14 KRT15 KRT6B MARCKS MED6 MELK METTL18 MGP MREG NCOA3 NEAT1 NET1 NGDN NOL11 NR2F2 NRIP1 NUP62 OPN3 PACSIN3 PARP2 PCNA PIGC PLK1 PLPP3
PNN POLE2 PRP4K PSCA PSMC6 RBM39 RIOX1 RMND1 RNPS1 RPL36AL RPP38 S100A8 S100P SEC24B SERPINB5 SFN SLC38A2 SOX4 SOX9 SPINK1 SRGN SRSF5 TAB2 TACSTD2 TBP
TFAP2C TIMM9 TOB1 TP63 TRIM29 TSKU TSPYL5 TUBB2A TUBB3 TXLNA UBE2C USP1 USP7 VDAC1 VGLL4 WEE1 WTAP XBP1 ZFP36L2 ZHX2

Gene list: LJP007 MCF7 24H-dinaciclib-0.37
